Organism: Homo sapiens
Source: Enrichr library LINCS L1000 Chem Pert
Set type: genes differentially expressed after treatment with a drug or compound
Resource: https://clue.io/

Up-regulated or higher (17):
- NOLC1 (nucleolar and coiled-body phosphoprotein 1)
- EP400 (E1A binding protein p400)
- ARHGAP28 (Rho GTPase activating protein 28)
- CDC20 (cell division cycle 20)
- GHR (growth hormone receptor)
- CR2 (complement C3d receptor 2)
- ZXDC (ZXD family zinc finger C)
- ZWILCH (zwilch kinetochore protein)
- BUB1 (BUB1 mitotic checkpoint serine/threonine kinase)
- CLCN7 (Cl-/H+ antiporter 7)
- CACYBP (calcyclin binding protein)
- ARID4B (AT-rich interaction domain 4B)
- FZD1 (frizzled class receptor 1)
- ZWINT (ZW10 interacting kinetochore protein)
- GMNN (geminin DNA replication inhibitor)
- CLPX (caseinolytic mitochondrial matrix peptidase chaperone subunit X)
- NOTCH1 (notch receptor 1)

Down-regulated or lower (4):
- BNC2 (basonuclin zinc finger protein 2)
- ZYX (zyxin)
- IL12A (interleukin 12A)
- NR4A2 (nuclear receptor subfamily 4 group A member 2)

Gene set: CPC006 PC3 24H-BRD-K90999434-10.0
